Gene set: CRCGN016_MCF10A.WT.HP_24H:F03
Species: Homo sapiens
Database: Harmonizome dataset Carcinogenome Chemical Perturbation Carcinogenicity Signatures
Description: hc blue no. 2 11.22 um perturbation at 24 h in MCF10A.WT.HP (Carcinogenome)
Set type: small molecule perturbation
Association: gene-small molecule perturbation associations by differential expression of gene following small molecule perturbation
Measurement: gene expression by L1000 assay

Increased expression (10):
SPAG4, PRSS23, CAMSAP2, AGR2, MAP7, EPN2, RRS1, FAM13A, PCDHGA5, TXNL4B

Decreased expression (11):
- DNM1L (dynamin 1L)
- COG2 (component of oligomeric golgi complex 2)
- YARS2 (tyrosyl-tRNA synthetase 2)
- G3BP1 (G3BP stress granule assembly factor 1)
- ARID4B (AT-rich interaction domain 4B)
- HAT1 (histone acetyltransferase 1)
- CD320 (CD320 molecule)
- TIMM9 (translocase of inner mitochondrial membrane 9)
- NKG7 (natural killer cell granule protein 7)
- S100A8 (S100 calcium binding protein A8)
- SQSTM1 (sequestosome 1)
